RIPK2 knockdown 96h A549
Homo sapiens, Enrichr library L1000 Kinase and GPCR Perturbations

Set type: genes differentially expressed after knockdown, knockout, mutation or overexpression of the named gene
Resource: https://clue.io/

Up-regulated or higher (300):
SIK2, ZNF629, SDK2, BBC3, AVPR1A, PDZD7, QTRT2, GTF3C2, POU3F3, RPS6, RPL3, CRISP1, EXOC7, CFAP410, TACR2, TBXA2R, CCDC30, MMP26, ZNF816, GPR173, PHKG2, KLHL35, APOL2, TCL1B, OGDHL,
KIF25-AS1, FUT1, TBCD, NIPAL2, OR1E1, PPIL6, MUC6, LOC440792, A4GNT, AGGF1, ACVR1B, TFF2, AQR, IGF2-AS, FAM186A, PACS1, NALF2, H2BC13, DAGLA, PTCH1, ZNF287, GSTT4, CARD9, EDDM3A, SIX5,
KCNQ4, PPAN, SPAG11A, RYR2, EIF2AK1, TRBC2, DRG2, LFNG, RFXAP, SARDH, GJA5, GRIA1, OTOF, CACNB2, SLC35D2, NEU3, DYRK1B, CORT, SLC2A4, MR1, LCN1, TIMM8A, LOC100507164, ZFP36, TMEM127,
KRT8, NOL10, ARSD, CACNA1G, GPR132, DNAJC16, CLSTN3, ERP44, CDC42EP2, C13ORF41, TACR1, IGSF9B, PPARA, IHH, HCFC1, NRXN2, AGAP2, CSNK1G1, MAPK1IP1L, USP2, NKX2-5, PLCG2, FOXC2, ARHGEF15, EPM2A,
PCYT1B, C10orf95, RAX, SSTR3, ITGA2B, VENTX, RARB, LOC100506571, RPL10, REM1, MKRN3, TMEM143, GKN1, PARD6A, MPIG6B, ARID1A, TMEM212, RBP3, PSPN, ZNF75D, DUX1, GIPR, KIAA1654, BAZ2B, HIF3A,
BAIAP2, ADRA1A, DNAJC4, GLB1L, DICER1, OTUD4, ERC2-IT1, RNASEH1, PNMA3, LYPLA2P1, GABRB1, TRPV4, LLGL1, ABL2, H6PD, NOVA2, TAF1, RNPEPL1, ELSPBP1, KLF17P1, DENND6B, ATG4B, UBE4B, STARD7, KCTD17,
GCNT4, DCAF13, CTDSPL, E2F4, MYBPC3, FLJ11710, TAPBPL, ATP4A, MAX, GTPBP1, AP1AR, GART, GUCY1A2, PLCH2, ITSN1, OPRD1, FNDC8, OR1F2P, SLC5A5, ELAVL3, PICK1, ST7, POFUT2, IQCK, SLC7A5,
ADARB2, MAPRE2, ENOX2, RIPK2, ADAM7, TMEM63A, GRM5, LUZP1, SLC49A3, SPEF1, GOLGB1, DDR1-DT, MYL10, LGALS13, KCNE2, KATNIP, PLEKHA8P1, CACNA1C, FUT9, MARK2, PDX1, CIRSR, SP3P, SLC6A2, CACNG5,
NFATC1, ADAMTS8, HMX1, ZNF444, HPS1, AP3B1, SHOX, VPS50, CRHR1, ELF4, TAOK2, CIITA, FXN, TAP2, CHPF2, HLA-DRB6, KPLCE, GAB1, PML, FLRT1, ZNF224, BICDL1, IQCC, PSME4, JAK3,
EDDM3B, DAXX, GDF5, CBLB, HRH3, HLA-DMA, ABR, CPLANE2, WFDC8, PSME2, CHD4, SCAMP1, ALX3, JPH2, FRMD4B, ZNF221, PTGDR2, DPP6, TNPO2, SMPDL3B, FAM182A, FAM20B, NEUROG3, LOC729164, LDAF1,
OBP2A, ZNF576, ATRX, SETX, PFN1, ZZEF1, FBXO22, SYT13, HCCS, POLG, CDC42BPA, IKZF1, CELF3, TERT, CACNG4, MAPKBP1, FAM204A, MON1B, MON2, MYBBP1A, PTPN18, TUBB7P, NR5A1, RPL37, TMC7,
SLC7A1, TP63, GAS8-AS1, PDCD6, PFKL, B3GALT5, MSI1, UBE2L6, ZNF768, SIGLEC8, GPR75, RIOK2, BAZ2A, DGKG, MYC, TEX41, RS1, BCORL1, RAPGEF3, H2BC15, GPR162, PTCH2, DLC1, SNX13, EXTL2

Down-regulated or lower (300):
AAK1, ABCD4, ABCG4, ACSM1, ACTR5, ADAM18, ADAM20, ADCYAP1R1, ADPRH, ADRA1D, AGFG2, AKAP5, AKAP6, ALDH4A1, AMELY, ANGPT4, ANKS1B, ANTXR1, ANXA2, AOC2, AP5S1, APAF1, ARNT, ASMT, ASMTL-AS1,
ATAD5, ATG10, AZGP1P1, BCL2, BLTP3B, BLVRA, BRF2, BTG4, C5AR2, CA5BP1, CACNG1, CACTIN, CATSPERG, CBL, CCDC70, CCHCR1, CCIN, CD226, CD5L, CDC25C, CDKL5, CDKN2D, CENPM, CENPT, CFAP74,
CHAF1A, CHRNB3, CHRNE, CHTOP, CIZ1, CNGA3, CNTN6, COIL, COL19A1, COLQ, COQ6, CPLX2, CRYBB3, CSPG5, CST8, CT55, CTAGE1, CXCR1, CYLC1, DCAF1, DCAF15, DDX28, DGKE, DOCK9, DOT1L,
DPF3, DRD3, EIF4G2, EMC3, ERBB3, ETV2, EWSR1, FAM193B, FAM76A, FBXL18, FCGR1A, FGF12, FGF3, FLOT1, FMNL1, FOXD2, FOXL1, FRMD8, FSTL4, GBX2, GDNF, GEMIN7, GFRA3, GLE1, GPR50,
GRTP1, GTF2A1, GUCY2D, H2AP, HABP4, HDAC5, HEXA-AS1, HIRIP3, HOXA6, HOXD13, HTR5A, HTR7P1, IARS2, ID2B, IFNA6, IL17A, IL3, INSRR, IRGC, KCNA2, KCNA3, KCNA4, KCNC3, KCNJ14, KCNK7,
KCNV2, KDM4D, KIR2DL1, KIR3DX1, KLF8, KLHL1, KLHL22, KRT19P2, L2HGDH, LDHAL6B, LILRA2, LILRP2, LIN7B, LINC00474, LINC01565, LMO7, LOC100131298, LOC100131510, LOC81691, LYZL6, LZTR1, MAP7D3, MAPKAPK5-AS1, MATCAP2, MAU2,
MIR9-1HG, MKRN2, MRPS16, MRPS18C, MSH4, MSTN, MTERF4, MTMR8, MTNR1B, MUSK, MYCNOS, MYH15, N4BP2L2-IT2, NCAPH2, NCLN, NLRP1, NOS2, NPHP1, NPY2R, NR2C1, NR6A1, NRF1, NRL, OAZ3, OCLM,
OGFOD2, OPRM1, OR10C1, OR12D2, OR2B6, OR2J2, OR7C1, ORC6, OTUD7B, PACC1, PAPPA2, PCDHA5, PCIF1, PCNA, PCNX1, PCYT1A, PDE11A, PES1, PGK2, PHF24, PHTF2, PIGO, PIN1P1, PKD2L1, PKLR,
PLA2G3, PMS2P3, POLR3F, POU6F1, PPP1R2, PPP1R37, PPP2R5D, PPY2P, PRDM13, PRKAA2, PRKN, PRKRIP1, PRPS1L1, PRUNE1, PSG11, PTPN14, PUF60, QRICH1, RAB30, RAF1, RBBP9, RBM19, RBMS2, RBMXL2, RHBDD3,
RHOT2, RPAP1, RPE65, RPL7A, RPLP0, RPS15, RREB1, RUNX2, RXFP3, RXRB, SCNN1G, SDHB, SEC14L4, SEC22A, SEC61A2, SEMA4F, SH2D3A, SH2D3C, SIRT4, SKAP1, SLC12A4, SLC13A2, SLC5A7, SLITRK2, SMG6,
SMIM2, SNRK, SNTB1, SOX14, SSTR1, SSX7, ST3GAL4, ST8SIA2, STK38, STUB1, SURF2, TAAR3P, TAB1, TADA3, TAF4, TAFAZZIN, TAPT1, TAS2R7, TEX13B, THOC7, THOP1, TNP1, TOP3B, TRAV8-3, TRIM3,
TSR3, TTC22, TUB, UBQLN3, UBR2, ULK4, WNT1, WNT8B, YJU2, ZBP1, ZCCHC4, ZFP2, ZFTRAF1, ZIC4, ZNF143, ZNF174, ZNF205-AS1, ZNF335, ZNF467, ZNF549, ZNF609, ZNF76, ZNF8, ZNF821, ZSCAN12
